# BRD-K79491139_-666_MCF7_24.0_h_10.0_um

Organism: Homo sapiens
Source: Harmonizome dataset LINCS L1000 CMAP Signatures of Differentially Expressed Genes for Small Molecules
Set type: small molecule perturbation
Association: gene-small molecule associations by differential expression of gene following small molecule perturbation
Measurement: gene expression by L1000 assay

Increased expression (27):
- 1060P11.3
- ADGRG2 (adhesion G protein-coupled receptor G2)
- AKAP12 (A-kinase anchoring protein 12)
- APBB2 (amyloid beta precursor protein binding family B member 2)
- CALCA (calcitonin related polypeptide alpha)
- COMP (cartilage oligomeric matrix protein)
- CYP4B1 (cytochrome P450 family 4 subfamily B member 1)
- DACH1 (dachshund family transcription factor 1)
- DDIT4 (DNA damage inducible transcript 4)
- EDNRA (endothelin receptor type A)
- GSTT1 (glutathione S-transferase theta 1)
- HSPA1A (heat shock protein family A (Hsp70) member 1A)
- LCN2 (lipocalin 2)
- MGP (matrix Gla protein)
- MXRA5 (matrix remodeling associated 5)
- NEBL (nebulette)
- PGLS (6-phosphogluconolactonase)
- PHGDH (phosphoglycerate dehydrogenase)
- PHYH (phytanoyl-CoA 2-hydroxylase)
- SCG5 (secretogranin V)
- SEL1L3 (SEL1L family member 3)
- SLC39A4 (solute carrier family 39 member 4)
- SLC7A11 (solute carrier family 7 member 11)
- SNHG32 (small nucleolar RNA host gene 32)
- THBS4 (thrombospondin 4)
- TSC22D3 (TSC22 domain family member 3)
- TSKU (tsukushi, small leucine rich proteoglycan)

Decreased expression (38):
- ADM (adrenomedullin)
- AQP3 (aquaporin 3 (Gill blood group))
- ARNT2 (aryl hydrocarbon receptor nuclear translocator 2)
- ATAD2 (ATPase family AAA domain containing 2)
- CA2 (carbonic anhydrase 2)
- CCL19 (C-C motif chemokine ligand 19)
- CCNA2 (cyclin A2)
- CD58 (CD58 molecule)
- CDH1 (cadherin 1)
- CDH3 (cadherin 3)
- CDK1 (cyclin dependent kinase 1)
- CLCA2 (chloride channel accessory 2)
- CXCL14 (C-X-C motif chemokine ligand 14)
- DST (dystonin)
- ETNK1 (ethanolamine kinase 1)
- GJA1 (gap junction protein alpha 1)
- H1-2 (H1.2 linker histone, cluster member)
- H2AX (H2A.X variant histone)
- H2BC12 (H2B clustered histone 12)
- JCHAIN (joining chain of multimeric IgA and IgM)
- KRT14 (keratin 14)
- KRT15 (keratin 15)
- KRT16 (keratin 16)
- KRT17 (keratin 17)
- KRT5 (keratin 5)
- KRT6A (keratin 6A)
- KRT6B (keratin 6B)
- LTF (lactotransferrin)
- RRM2 (ribonucleotide reductase regulatory subunit M2)
- S100A7 (S100 calcium binding protein A7)
- SLC16A1 (solute carrier family 16 member 1)
- SLC6A8 (solute carrier family 6 member 8)
- SPRR1B (small proline rich protein 1B)
- TNFSF10 (TNF superfamily member 10)
- UBR7 (ubiquitin protein ligase E3 component n-recognin 7)
- ZDHHC11 (zDHHC palmitoyltransferase 11)
- ZNF395 (zinc finger protein 395)
- ZWINT (ZW10 interacting kinetochore protein)
